Organism: Homo sapiens
Source: DSigDB
Evidence: expression signature from Connectivity Map microarrays

Down in MCF7 cells (1):
SON

Up in MCF7 cells (3):
LSM5, RANBP6, KTN1

Compound: tomelukast
